Organism: Homo sapiens
Source: Enrichr library HDSigDB Human 2021
Set type: gene signatures collected for Huntington's disease research
Resource: https://www.hdinhd.org/

Genes (293):
NARS1 RPS28 ZNF333 PANX1 DYNC1LI2 PLA2G2E TUBB2B TMSB10 ALDH1L2 NUDT18 REEP2 RNH1 PTPRS DIAPH1 RPL7 SCG2 RHOQ PLPPR4 ABCC5 MADD GADD45A MIB2 AP2A2 LGALS8 DUSP3
SH2D3C GRHL2 NES PSMA6 SLC7A11 UFSP2 TRMT1 PSMB5 EIF3C ZYX SAT1 NECTIN2 CA6 STX4 FADS3 CITED2 USE1 NFKB2 RIN1 RHOV CSRP1 ZNF827 MAPK4 CFL2 RND1
LAMC2 CXCL10 RELA SHMT2 FLNC HSD3B7 CDKN1A CLCN3 JUND KLC1 SERPINE1 ADM ASNS HELZ2 ADGRA2 FXN RPS29 ERMARD MYL6 BSCL2 CWC27 PLAT DUSP8 EIF4EBP1 PTPRN
JUN HSPA8 NXF2B ESD ACOT1 TXNRD1 SQSTM1 ACOT2 SEC61A2 CTSB ALDH18A1 THYN1 VTI1B PHC1 COPE SPTBN4 PSMC1 HSPA5 RPL32 AKR1B10 AKR1B15 HMOX1 POLR2C MACROH2A2 NFU1
FEZ2 BCAT1 ISG15 ILK RHOU CDR2L DOCK3 KMT5B PDLIM7 GPR85 RHBDF2 NOAZFP CHCHD1 NFIL3 RABGGTA TGFB1I1 NDRG4 PSMD13 IGFBP6 YWHAG RPS7 PAM IFRD1 CRLF2 PLIN2
SERPINF1 PLCD3 NXF2 ALDOA HAX1 SLC35E3 HSP90AA1 IFI27 ARHGEF2 TAGLN2 RPL36A PPFIA3 LMBRD1 FCF1 GMPR2 CSTB CPE GAS5 ZWINT GAPDH AGRN LONP1 RFTN1 PPM1A SYN1
OCRL FAM219A HID1 RPL27A ACHE TCEA1 FBXW9 TNFSF13B USP11 EIF3CL RBM25 TMEM151A PSPH CNN2 SPRED3 RHOC STMN4 SLC12A4 ACBD4 ATF6 SS18L2 REM2 DUSP1 TMEM87B PLAUR
STK38L PRR13 BRSK2 DES SBF1 BBC3 PI4K2A MVP PTPRF BIN1 EXD2 TUBB2A CCN1 UBC MAN2C1 GNPNAT1 CSRNP1 WARS1 DENND5A FAU SMIM3 SLC7A3 TTC12 GNG3 RRAS2
MSN WDR1 CARHSP1 MRPL16 ZNF136 PROM1 CALM1 PPP2R5B RNPC3 OAS3 SAMD11 ITPK1 PPP1R15A STARD5 NAPB STBD1 PBLD LTBP4 PRND CLIC1 RPL9 RPS6KL1 NFKBIA GTPBP2 CD74
EHD1 RABGAP1L RPL36AL HSP90AB3P FLNB SIDT2 SYT4 HSP90AB1 IL23A SRXN1 MSMO1 DAAM1 GSTP1 PAQR3 AMDHD2 DHCR7 TRIO VGF CLU EEF1G RPS13 MMP19 TCF25 RRAGA PTPRN2
NIP7 BTG3 HSPB8 CDSN NIN IER3 DDIT3 SLC20A1 ATF3 SYT11 LONRF3 HSP90AA4P ASCC2 MYADM NLRP4 IFI27L2 ARHGDIG PMM1 RNF149 GAP43 PNPLA8 VASH1 KCTD6 TPM4 TNFRSF12A
CYP4B1 FAM149A MRPL23 DCTN2 UBB EPB41L3 IFI27L1 MAMDC2 TMEM198B ZFAND5 DUSP16 ATP8B2 MCAM NMRK1 CHKA ITFG2 NECTIN4 NRIP2

Gene set: Genes Down-Regulated In Neuro2a Htt72Q-ni Vs Htt72Q-i PMID28743452
Study: PMID:28743452
